Gene list: GJA9
Species: Homo sapiens
Database: Harmonizome dataset LINCS L1000 CMAP CRISPR Knockout Consensus Signatures
Description: gap junction protein, alpha 9, 59kDa. Connexins, such as GJA9, are involved in the formation of gap junctions, intercellular conduits that directly connect the cytoplasms of contacting cells. Each gap junction channel is formed by docking of 2 hemichannels, each of which contains 6 connexin subunits (Sohl et al., 2003 [PubMed 12881038]).[supplied by OMIM, Mar 2008] (NCBI Entrez Gene Database, 81025)
Link: https://ncbi.nlm.nih.gov/gene/81025
Set type: gene perturbation
Association: gene-gene associations by differential expression of gene A following perturbation of gene B
Measurement: gene expression by L1000 assay

Increased expression (250):
EEF1A2, RTN2, IDO1, ARNT2, KYNU, DCN, EIF5A, ASPN, SFRP4, PRKAR2B, THBS2, SERPINF1, C3, PLXNC1, AMIGO2, CP, YTHDF1, HLA-DQA1, LXN, RPS4Y1, FKBP4, VNN1, GJA1, SLC6A8, PDGFRL,
OXA1L, THBS1, MMP7, BIRC2, TFPI2, PRAME, DPYD, SEMA3C, NUPR1, LPAR6, CD40, CFH, SAMSN1, CLEC7A, LMO2, CXCL9, VCAN, TFPI, FOSB, LY6E, SNCA, MMP10, MYH10, TUBA1A, HEY1,
DEPTOR, UROD, CFB, SHC1, CILP, EREG, SERPINB9, COL10A1, KLHDC3, PABPC4, IFITM1, EGR3, RARRES1, MEF2C, ZW10, ECM2, ADGRF5, PPP1R1A, CD86, PDLIM3, IFI44L, PFKM, CCR2, OLFM1, TNNT1,
IL10RA, TBX2, TNFSF10, GIMAP4, PIEZO2, DEPP1, CD14, NPTX2, SIK1, ANOS1, JCHAIN, COL4A5, STEAP3, THBD, HSP90B2P, PLAU, RAI14, PRSS21, SERPINB6, HNMT, SNX10, SSPN, ID1, NQO2, LOX,
ZNF512B, HCRT, TLR2, MAF, CXCL12, FOLR1, SERPINA3, IFI44, BEX3, PLAT, LDOC1, FCGR2A, SH2B3, SEZ6L2, SRC, SPAG6, STX4, DNAJC12, PMEPA1, FTH1, DSE, BCL11A, RNH1, TMEM164, RGS10,
WARS1, CHST1, GRB7, GALC, CYBB, MAN1C1, RPA2, KMO, TGFBI, EVI2A, GBP1, TSPAN4, TFR2, TGM2, CCR5, NIBAN1, AXL, PTK2, SOD2, CD36, CHMP4A, GALNT14, DDOST, GPX1, NNMT,
MLPH, IFRD2, VEGFC, MARCKSL1, CSGALNACT1, LIMCH1, MS4A4A, OGN, SAMHD1, PTP4A2, PSMD3, SH3BGRL, CKAP4, LUM, TMEM158, SLC6A15, OBSL1, COL18A1, PPP1CC, GIMAP6, EDNRA, DKK3, ALDH1A1, XPO7, HDLBP,
BCKDK, DAXX, IRF8, SCO2, BCHE, ADSL, SFRP1, AP2M1, LRRC17, COL11A1, WDR91, GATD3, CASP10, NOX4, FAM114A1, SEMA4C, SIRPA, F5, IL33, DOCK4, IFITM3, FHOD3, NTS, TRIP6, ARMCX1,
DENND2B, AP1S1, SLCO3A1, METTL17, SPART, ABCF1, FCGR2B, CYBRD1, MACROH2A2, CXCL11, LAPTM4B, ACP2, EPHB4, NR2F2, CDCP1, ALOX5, EIF3I, ECI2, CASP1, CYP4B1, ACOT9, SDC1, NEU1, GAS1, NRGN,
CLEC2B, AGTR1, PTK7, NPM3, MX2, OMD, NID1, ANXA10, RGCC, TNFAIP2, PROM1, PRR15L, CX3CR1, SERPINH1, MIA, NME3, IFI6, TREM1, DNAJC22, SLC25A6, ORAI3, EIF3G, CHST15, CD93, PEG3

Decreased expression (249):
S100P, MAGEA3, RHOB, PERP, CHD7, MAGEA12, NFATC3, DHRS2, SPINK1, HSPA1A, KLK6, TCTA, AQP3, KRT14, SPRR2B, SLC38A1, KLK11, ITM2C, RGS2, LCN2, PHLDA1, ANXA3, DSP, MAGEA1, GAB2,
CENPE, CD9, S100A12, TPD52, ADAM10, SATB2, PTPRK, STEAP1, TGFA, SPRR1B, AKAP12, GGH, SPINK5, SPRR1A, SPRR3, CTSV, CRYAB, CKS2, SPRY2, EMP1, BMP2, CA12, SGPP1, TMEM267, SLC26A3,
TPM4, TMEM100, ASCL1, SH3YL1, CCNG2, MAGEA4, PTCH1, IGFBP2, ARPP19, KRT16, S100A11, KANK1, LY6D, MNAT1, CRCT1, MTCL1, AUTS2, PLBD1, DSTN, PKP2, CSRP2, APOLD1, CHD9, GOLM1, DAAM1,
FERMT1, SYBU, IL6ST, PNMA2, PTBP3, TEX10, VPS28, MBNL2, KLK10, MSL2, KLK12, SORL1, ATAD2, TXN, CRABP2, SLC7A11, NAT1, TGIF1, FGFBP1, DUSP5, ETNK1, HK2, ETS1, CYP1A1, KLK13,
TNFRSF21, CALCA, LIMA1, CEP55, WSB1, AGR2, TCL1A, CASP7, ATRX, TCF4, SLC26A2, PFKP, CLCA1, AMACR, EGLN1, TRIO, ARHGAP12, ENOPH1, UGT8, SLC12A2, IL1R2, DCLRE1C, PEG10, RNF111, TM4SF1,
ENPP2, RAP2A, PCDH9, CEACAM5, GOLIM4, HMGCS2, SLC1A3, WAC, PEBP1, CTNNA1, KRT1, ITGA6, GALNT3, KLK5, RHCG, ELL2, PMP2, SECISBP2L, TGFBR2, TMPRSS11E, FEZ2, JADE3, CD19, KMT5B, CHST2,
S100A10, RPL26L1, DEFA4, SCNN1A, SYNJ2, HSP90B1, CDS1, ARHGAP25, PTER, ANKRD10, CLDND1, YWHAH, GARRE1, TRIM29, TSPAN13, SCEL, BICD2, HAS2, RNF13, AOC1, PLA2G2A, ZBTB35, CHI3L1, DSG3, GSTA4,
BRINP3, KLF6, MED13, EGR1, CLTB, TVP23B, LRRC37A4P, SMYD2, CDC14B, CACNA1A, YAF2, CLIC3, KIF5B, PRUNE2, AKAP10, LEF1, AOPEP, PPP3CA, PDGFC, TPTE, PI3, H1-2, HACD3, TNIP1, SPTAN1,
E2F5, KDM6A, CCNE2, CEACAM7, TARS1, HOMER1, ATP2A3, G3BP1, CALB1, PNMA1, TCF12, MUC4, ID4, TSPO, SMAGP, NIPBL, NCOA1, CD177, EPB41L4B, UGCG, MAGEA10, ACAA2, CALML3, TACC2, KLK7,
CELF2, PRKCB, MAPK1, DERA, PAWR, SERTAD2, SCAMP1, ATOX1, LAMTOR3, ABHD3, H2AC8, UBE2W, MICAL3, TUBB2B, AZU1, CRIP1, DPYSL2, EYA1, ARMC1, SNAPC1, TRIM9, MMP2, MYBL1, RAP1GDS1
